Organism: Homo sapiens
Source: Enrichr library RNAseq Automatic GEO Signatures Human
Set type: genes differentially expressed between conditions of a GEO RNA-seq study

Up-regulated or higher (250):
ABCA1, AC004022.7, AC011043.2, AC011841.1, AC012314.1, AC012314.2, AC012314.3, AC012314.4, AC012314.5, AC012314.6, AC019178.3, ACTN3, ADAMTS12, ADCY5, ADGRF3, ADORA2BP1, ADPRH, AF186192.5, ALB, ALDOB, AMACR, ANHX, ANPEP, AOX1, AOX3P,
AP000350.6, ARHGAP31, ARL14EPL, ASB10, ASB15, ASB17, ATG10, ATP2B2, ATP6V1E1P1, B3GAT3P1, BAAT, BANF1P5, BTLA, C2orf66, CACNA1S, CATSPERT, CCT6P2, CD79A, CENPUP1, CH507-236L23.2, CH507-338C24.2, CHIAP3, CHRNA4, CLEC5A, CLECL1,
CNMD, CNTN2, COL20A1, COL9A2, CST3, CSTA, CTB-161J7.1, CTD-2114J12.1, CTD-2552B11.3, CYP2C19, DCAF4L1, DCHS1, DCUN1D3, DDX25, DLG2, DMRTA2, DNAH10, DOCK11P1, DPEP3, DUOX2, DYRK4, EEF1A1P5, EEF1DP8, EGR4, EIF2S3B,
ELAPOR1, ERVV-2, F7, FAM111A, FAM162A, FCGBP, FHL5, FLRT2, FNDC7, FYB1, GARIN1B, GDPD5, GMCL2, GOLGA6C, GPR179, GPR61, GRAMD2B, GRIA4, HAO1, HCLS1, HMGB3P17, HTR4, IKZF1, IL12RB2, IL13,
ITGAM, KCNS1, KRT12, KRT18P67, KRT19P3, KYNUP1, LDLRAD4, LGI3, LL22NC03-22A12.9, LL22NC03-80A10.11, LMOD1, LMOD2, LRCOL1, LRIT2, LRRC66, LRRD1, LRTM3, MAGEA9B, MAS1LP2, MCHR1, METTL21C, MGAM, MIF, MMEL1, MOBP,
MRPL35, MSH4, MST1L, MTMR11, MTND4P19, MYH15, MYO1A, MYO5BP2, MYO7B, MYOC, MYOZ2, N4BP2L1, NEB, NOL8P1, NRAP, NRSN1, NXF4, OR11H7, OR11M1P, OR2AT2P, OR2I1, OR2K2, OR4F3, OR5AU1, OR9A3P,
OTOR, OVOS2P, PCDHGA1, PCDHGA2, PCDHGA3, PDZPH1P, PEX5L, PGA4, PHLDA1, PHYHIP, PKDREJ, PLSCR2, PON3, PPEF2, PPM1H, PPP3R2, PRDX1, PRR21, PRSS37, PRSS41, PSMC1P7, PTGER3, RBPJP5, RDH12, REEP1,
RET, RP1-102E24.6, RP11-146B14.1, RP11-158C21.2, RP11-216M21.4, RP11-234B24.5, RP11-325P15.2, RP11-342M1.6, RP11-440D17.6, RP11-442P12.2, RP11-474C8.3, RP11-564C24.1, RP11-572P18.1, RP11-59D5__B.3, RP11-627K11.1, RP11-62C3.10, RP11-651P23.4, RP11-69H7.2, RP11-763B22.3, RP4-560B9.5, RP4-673D20.6, RP4-775D17.1, RP5-837M10.1, RP6-204F4.2, RPL21P119,
RPL23AP42, RPL36AP51, RPS23, RPS6P23, SELP, SERPINE3, SERPINF2, SEZ6L, SH3RF2, SLC10A5P1, SLC12A1, SLC13A4, SLC25A20P1, SLC25A39P2, SLC34A1, SLC45A2, SLC6A13, SLC6A4, SLC7A4, SLC8A3, SMARCE1P3, SOCS5P3, SPP1, SPTBN5, SPTSSB,
SPX, SPZ1, TAS2R38, TEX14, TIFAB, TKTL2, TMEM202, TMEM235, TMSB10, TNXA, TRANK1, TTC23L, TTC24, TTC41P, UBB, UBD, UBTFL5, USP6, VTCN1, WDR49, WDR86, WFIKKN2, YBX1P5, Z95704.3, ZNF560

Down-regulated or lower (250):
AC002543.2, AC004813.1, AC005363.9, AC006116.20, AC009060.1, AC012513.4, ADAMTS1, AEN, AFG2B, AKT1S1, AL365181.1, ANGPTL1, ARID1A, BAMBI, BCL11A, BCOR, BRD2, BRD4, CBX6, CCDC82, CCNT2, CDK20, CEP170, CH17-472G23.2, CHD1L,
CHERP, CHTOP, CITED2, CLK2, CNOT3, COG2, COQ8B, COX20, CXCR6, DDX18P1, DDX55, DENND4B, DLX2, DMAP1, DRG2, DUTP7, EEF1A1P4, EGLN2, EPC1, ERVFRD-1, ETF1P2, EWSR1, EYA4, FAM133B, FBXO5,
FGFR2, FILIP1L, FOXC1, FUS, GDNF, GLIPR1, GPR18, H2AC15, HMBS, HNRNPA1P14, HNRNPA2B1, HNRNPA3P9, HNRNPU, HSF2, HTR2B, HUS1, ID4, IER5, IKZF5, INO80, IRF2BP2, IRS2, ITFG2, JPH1, KANSL1,
KAT6B, KDM2A, KIF18B, KLF10, KLF3P1, KLF5, KLF6, KMT5B, L3MBTL3, LEMD2, LOC102724594, LPCAT4, LRIG3, LRRC37A2, LRRC75A, LRRFIP1, MAPK6P3, MBTD1, MCTS2, METTL1, MFSD1P1, MIER2, MORF4L1P1, MPV17L, MTMR9,
MTND1P9, MYLIP, MZF1, NBPF19, NCOA5, NCOA6, NFKBIZ, NLE1, NOM1, NOP56, NOTCH2NLA, NPM1P26, NR2F2, NRDE2, NRIP2, NSFP1, NSRP1, NVL, OGG1, PABPC1P1, PAQR4, PCID2, PHF12, PHYKPL, PI15,
PILRB, PIM1, PIM3, PKMYT1, PM20D1, PMM2, POGZ, PPAN, PPARGC1B, PPP1R10, PPRC1, PRCC, PRMT2, PROSER1, PRPF38B, PRR12, PRR4, PSG4, PUS1, RABGGTB, RAE1, RAI1, RBFA, RBM14-RBM4, RBM4,
RBM5, RERE, RIMKLBP1, RLIMP1, RNASEH2C, RNF216P1, RP1-134O19.3, RP11-102M11.1, RP11-117N2.2, RP11-1264N5.1, RP11-157K17.5, RP11-16E23.4, RP11-178C3.6, RP11-201O14.1, RP11-347C12.1, RP11-386I23.1, RP11-39E3.5, RP11-474L11.5, RP11-646I6.3, RP11-677N16.1, RP11-731D1.1, RP11-775J23.2, RP11-812I20.2, RP11-8L18.2, RP11-98J23.1,
RP5-862P8.2, RP5-867C24.1, RPL29P14, RSRC2, SDR39U1, SETD1A, SETD5, SETD6, SFMBT2, SFSWAP, SFT2D3, SHPRH, SIX4, SLC2A3P1, SMAD6, SMAD7, SMG1P1, SMG1P5, SMG9, SMURF1, SNRPGP18, SNX5, SOX4, SPACA6, SPDYE16,
SPDYE6, SPEN, SPIN2A, SRCAP, SREK1, SRGAP2, SRSF4, SRSF7, STAG3, STAG3L3, STAG3L5P, SUMO4, SUZ12P1, SYCP3, TAF15, TAF1B, TAF1D, TAS2R18P, TBX18, TCF7L2, TENT4A, TENT5A, THUMPD2, TLE1, TLE3,
TNPO2, TRA2B, TRIM11, U2AF1, UNK, VAPB, WAC, WASH5P, WEE1, ZBED6, ZBTB17, ZBTB7A, ZC3H7A, ZEB2, ZFP36L2, ZIC2, ZIC5, ZNF202, ZNF274, ZNF317, ZNF335, ZNF551, ZNF746, ZNF75A, ZSWIM6

Set: Gene-Specific Trna Polymerase Nascent GSE130853 1
Study: GSE130853
